# GSE149075_1_v_9_foxa2_mouse

Organism: Mus musculus (genes given as human orthologs)
Source: Harmonizome dataset RummaGEO Gene Perturbation Signatures
Set type: gene perturbation
Association: gene-gene perturbation associations by differential expression of genes across RNA-seq samples from NCBI GEO
Measurement: gene expression by RNA-seq

rna seq wt gw3965 liver age 8 12 weeks vs rna seq foxa2 ko gw4064 veh liver age 8 12 weeks (RummaGEO, )

Increased expression (207):
KATNAL2, PRKACA, TJP3, SMPD3, SMC3, SHFL, KCP, NFIB, CEP290, NBEAL1, EID2B, AKAP9, FAM149A, DCAF17, ST14, PAX8, HUNK, GM2A, ARHGEF40, ADGRG2, TBCEL, SAMD9L, MPPED2, TRMT9B, GABRB3,
CNBD2, OVGP1, SDHAF1, BMX, STON2, DDAH1, PRSS48, DHX58, TPR, PLK4, RTN4, TRAFD1, MAP3K2, SLC6A17, ABI2, SPTAN1, ELMO1, GLI2, IRF5, RBP1, PHEX, TCAF1, CD47, PARD3, FNDC4,
F2RL2, SLC34A2, ATXN2, TRAF3IP2, KAT6B, GTF2IRD1, TMEM72, TRIM13, GPR135, BBX, EXTL1, CLTC, TLCD5, PLCH2, DNAH5, CIRBP, LEAP2, APOA4, CEP44, SLC30A10, PLEKHA1, RIC8B, TMEM200B, CFAP251, BRSK2,
RABEP1, AMN1, SNX24, ORC3, AVPR1A, IFT81, ARHGAP24, PRDM10, WSB1, PTER, AP1S3, DNAAF9, RESF1, MALT1, BOD1L1, MCMDC2, SAMD3, LARS2, C2CD5, GPR162, PRUNE1, JPT2, PCLAF, ZFHX4, PPP1R14A,
SELENOI, RAB3D, ARHGEF16, PTPN4, LRBA, EDARADD, CPD, CACNA1D, FGD4, SLCO2A1, LRRC4, FAM186A, RPUSD1, COL26A1, MPDZ, FIGNL2, POU6F1, NEIL1, SLC7A11, COLEC12, SIGMAR1, NRP2, RXRG, ZNF184, LCA5L,
BLTP1, CLDN1, ACSS3, SEPTIN9, PARP4, SLC9A7, TJP2, SPIRE2, TSTD1, AP2A2, SLC16A6, AFP, PSD4, TCF7L2, HERC1, SSBP2, CYP19A1, ZC3H6, CCDC82, SMC6, ITGA5, PTPRO, GP1BA, TSC22D1, CNP,
CA7, OPCML, SOWAHB, DNAJC10, TUBE1, BLCAP, SLC16A1, SMARCA1, OGT, HEBP2, STXBP4, GPR84, MCUB, RARRES1, SLC27A6, TMEM229A, FBXO11, TFCP2, LRIG2, PLXNA2, PPP1R12A, ZNF518B, PLPP6, CYP4X1, TSPAN14,
ANO9, ITGAV, APPL1, LRCH2, KIF5B, PALM3, ACTL9, SVOP, FOXN3, ACAD9, TMEM52B, GREB1L, MAP7D3, GEMIN8, IGF2R, KIF22, KLHDC8A, BBS7, INHBA, FBXO43, TMEM144, TRIM2, NWD1, CCDC63, TBC1D19,
MED13, TRIM7, GABRB2, MMP16, RAB36, SLC18B1, DDIAS

Decreased expression (385):
HSPE1, IFRD2, ACOD1, CTIF, RPL5, RPS11, ALAS2, NAA80, COQ10B, CPSF4L, RAB18, RPL26, RPS23, ZBTB48, DNAJB9, APOA2, GOSR1, AGXT, RNASE4, TRMT1L, HLCS, GRN, OPLAH, TXN, USP50,
SCNN1A, HGSNAT, RBX1, KLF15, JMJD6, KCNJ16, ADCYAP1, ALDH2, HMOX2, TRPM2, UBP1, TXNL1, SDF4, SUPT6H, POMP, EIF4A3, LAMP1, C1orf116, B4GALT1, AP2M1, DLEC1, ABCD4, STEAP4, SNX22, MPND,
RPL35, LAMTOR2, GMFB, SPEN, MAP3K5, P2RY1, RNF19B, RPS14, HSD17B8, C8G, HSPD1, CA12, PEX11A, PRDX5, MAP1LC3B, HYAL1, SLC25A20, PAIP1, HSD17B10, AASS, SLC22A5, ULK4, DNASE2B, ATP5MC2, TOM1L2,
DORIP1, GPX6, CYP2E1, GTF2A2, LIPC, GFUS, SGPP2, PLBD1, SUB1, CSRP2, CAPN8, RNF5, ACOX1, GOT2, PSMA1, ATP5F1D, TBCCD1, THG1L, ILRUN, TFF3, POP4, RPL13A, RPL8, STAT6, BRIP1,
LPIN1, DEGS1, UBE2L3, HNF4A, RPL11, TOLLIP, RD3, SLC27A2, GRIP2, DPY19L3, ABCG8, MACROH2A1, SLC38A4, ASCC1, TMED2, CYB5A, IL12RB1, BTF3, NUDT14, RNF145, TIMM13, MYLIP, ETFA, SIL1, SPATA31F1,
JOSD2, CEP85, C11orf24, GFM1, RPL18A, RPL37A, S100A9, YIF1B, PSMA6, ADH5, ISCU, BANP, LDAH, GNE, SLC7A2, TXK, PRR18, ITIH4, EHD3, PMPCB, HNRNPM, ETFB, RNF114, AARS1, CCDC152,
NFYB, LCP1, SLC20A1, SLC39A14, OMD, ECI2, HEBP1, DYNLRB1, MYD88, RPS9, ANG, RPS17, RPL18, EIF4EBP1, ARL8B, KCNK10, GPAT4, SLA2, EDEM1, SERF2, RPS21, ALDH9A1, RPS27A, PSMB7, UBL5,
EIF4EBP2, SEC61G, PARK7, ZNF180, SHLD2, RPS25, IMP3, STARD5, ADARB1, FECH, IKZF5, OSBPL9, OSBPL1A, RALY, ZAN, FOXA2, RPL32, SRI, RPL22, RPL17, EIF3I, RPS19, RPL35A, QDPR, GSTO1,
TTPA, EIF4H, BTBD18, ABCG5, PIK3AP1, MTNR1B, LTO1, DDI2, LONP1, C1orf226, ADRB3, AZIN1, NARF, RPL21, RPF1, STAT3, FH, DPYD, PHB1, ELOVL2, PRXL2A, LITAF, ENHO, FGB, ASNS,
HSPB8, ABCA1, CNGA1, ATP6V1G1, PCCB, BFAR, PCBP1, RPS15A, CLEC9A, CTSL, ST13, LRP1, FRRS1L, SLC6A16, MTSS1, SNAP23, STAP2, CDIP1, CD302, IL17RA, POR, KIAA0232, FAM177A1, ARF5, IL13RA1,
FTH1, COX6A1, SCARB1, GOLGA7, RPSA, GSTK1, AHCY, TMEM248, PHB2, ALDH4A1, MRPL23, METTL26, PEX26, ATG14, ACER2, MRPS24, CPT2, MAX, TM7SF2, CHCHD10, SLC38A10, PEPD, DNAJC1, DDT, SUOX,
RPL7, SERPINA10, XDH, SNX6, COX8A, RIPK4, RPL23, SLC30A5, ABCG1, ADA, CHCHD2, NLRP12, ARF1, SNX9, NDUFB6, ACADSB, S1PR5, ADAM23, IL1R1, TP53INP2, UPF1, MCL1, RPL12, SUGCT, HERPUD1,
ARHGEF37, EIF3H, APOH, PLG, CLTB, CYP27A1, WDR45B, DCAF11, B4GALT5, OIT3, ZFAND2A, MAVS, PRR3, CCDC117, SIX6, BNIP2, EPAS1, AP4B1, TMEM184C, C18orf32, HDDC3, RBBP4, ADRM1, TSLIG2, CLU,
GLOD4, CCT8, AKR7A2, SLC25A51, MLXIPL, CLEC1A, RPL36AL, GABBR2, GLYCTK, PTGR2, MFSD2A, ACADVL, HSPA9, RGS16, TMEM63A, GCK, SCARA5, HPD, SAA4, RPS3, PTPN1, PFKFB1, HMGN5, SLC39A9, RPS26,
STAB1, PFKFB3, EEF1D, SLC22A3, DNAJB1, DNAJA1, RPL31, SMDT1, TPST2, PAK1IP1, NRG4, RPL14, TEX264, FABP2, ZNF445, MSRB1, CSTF2T, CHD7, TTLL8, IL6ST, FAM234A, SNAP29, RPL6, RPS28, RNF185,
NOS1AP, PHYH, C16orf90, KIF26B, NPR2, KLF10, RPS27L, ACKR5, NR1I2, DDX19B

Study: GSE149075
Link: https://rummageo.com/term-search?q=GSE149075
